NR4A2 OE MOUSE GSE3571 CREEDSID GENE 3121 UP
Mus musculus (genes given as human orthologs), ChEA3 benchmark signatures

Content: genes that go up after a single transcription factor is knocked out, knocked down or overexpressed (GEO study)

Genes (259):
ACO2, ACTG1, ADCY6, ADK, ADSL, ADSS2, AGPAT5, AHCYL1, AK2, ALYREF, AMD1P2, ANAPC5, ANK1, ANLN, ANXA5, APLP2, APOD, ARGLU1, ARHGAP39, ARHGDIA, ARL1, ART3, ATF1, ATP1B3, ATP5IF1,
AUP1, AZIN1, BANF1, BSG, BTF3, CBFB, CBX5, CCNB2, CCND1, CCT4, CCT7, CCT8, CD200, CD9, CDC37, CDC45, CDC6, CDCA7L, CDK1, CHORDC1, CNBP, COG6, COL4A1, COL4A2, CORO1C,
COX7A2, COX7C, CSE1L, CSNK1D, CTNNB1, CYC1, DCAF1, DCK, DCPS, DCTPP1, DDX5, DIP2B, DLST, DNAAF10, DNAJC7, DNMT1, DUSP6, EEF1A1, EEF1D, EEF2, EFTUD2, EHMT2, EI24, EIF1B, EIF3D,
EIF3L, EIF4A3, EIF4B, ELOVL5, ENG, EPN2, ERH, ERO1A, F3, FABP7, FASN, FBL, FKBP11, FKBP1A, FKBP2, FKBP4, FKBP9, FTH1, GAA, GANAB, GAPDH, GJA1, GNAI3, GNG12, GPS1,
GRINA, GSN, HEXA, HK1, HMGA2, HMGN1, HNRNPA2B1, HNRNPLL, HSD17B12, HSP90AB1, HSP90B1, HSPA5, HSPA8, HTRA2, IER3, IFRD2, IGF2BP2, IMP3, IMPDH2, ITGA6, JPT1, KANSL2, KDM3A, KIF23, LAPTM4B,
LDHA, LIMA1, LMO4, LMTK1, LY6E, LYPLA2, MAEA, MAF1, MARCHF6, MAT2A, MCM2, MCM4, MCM7, MFGE8, MICOS10, MOGS, MRPL12, MRPL51, MYH9, MYO10, NDUFV1, NPM1, NUDT4, NUP85, PABPC1,
PABPN1, PAPSS1, PCBP1, PCBP2, PDK1, PES1, PFDN6, PFKL, PFKM, PGK1, PGM2, PHB2, PHF5A, PKM, PLEC, PLK3, PLP1, PLSCR1, POLD2, POLR2F, POLR2G, POLR2M, PPIA, PPIC, PPP1R14B,
PRKCSH, PRPF8, PSMA4, PSMD3, PTP4A3, RAB5C, RAC1, RACGAP1, RACK1, RAD51AP1, RAN, RANGAP1, RETREG1, RGS14, RNASEH2C, RPA1, RPL13, RPL28, RPL3, RPL37, RPL41, RPL7, RPL8, RPLP0, RPS15A,
RPS19, RPS2, RPS23, RPS24, RPS6, RSL24D1, SAT1, SCARB1, SDHD, SEC61A1, SEM1, SEPTIN7, SERPINE2, SERPINF1, SKIC8, SLC25A17, SLC25A36, SMAD1, SMC3, SNRPG, SNU13, SNX1, SOX11, SPATS2, SPDL1,
SREBF1, SRSF2, SRSF6, SSR3, SSRP1, ST13, ST3GAL5, STIP1, STRAP, TAF1D, TCF12, TMED2, TMOD3, TMPO, TMSB4X, TOP2A, TPI1, TRA2B, TRAF4, TRAM1, TUBA1B, TUBA1C, TXN2, U2AF1, U2AF2,
UBB, UBC, UBR4, UGDH, UHRF1, UQCRC1, USP34, WSB1, YTHDC1
